# 2min_cross-link_ZAP-70_null vs reconstituted_Jurkat (Human) [19605366]

Organism: Homo sapiens
Source: Harmonizome dataset SILAC Phosphoproteomics Signatures of Differentially Phosphorylated Proteins for Gene Perturbations
Set type: gene perturbation
Association: protein-gene associations by differential phosphorylation of protein following genetic perturbation of cells
Measurement: protein phosphorylation by SILAC

Increased phosphorylation (87):
- R3HCC1L (R3H domain and coiled-coil containing 1 like)
- ENO2 (enolase 2)
- FYN (FYN proto-oncogene, Src family tyrosine kinase)
- ACTR10 (actin related protein 10)
- GOLGA5 (golgin A5)
- HNRNPH3 (heterogeneous nuclear ribonucleoprotein H3)
- PTPN11 (protein tyrosine phosphatase non-receptor type 11)
- HSPA14 (heat shock protein family A (Hsp70) member 14)
- SLAMF6 (SLAM family member 6)
- PI4KA (phosphatidylinositol 4-kinase alpha)
- ZNF404 (zinc finger protein 404)
- HNRNPU (heterogeneous nuclear ribonucleoprotein U)
- G6PD (glucose-6-phosphate dehydrogenase)
- CYFIP1 (cytoplasmic FMR1 interacting protein 1)
- TFRC (transferrin receptor)
- ZDHHC17 (zDHHC palmitoyltransferase 17)
- PGAM1 (phosphoglycerate mutase 1)
- PGM1 (phosphoglucomutase 1)
- DNAJB1 (DnaJ heat shock protein family (Hsp40) member B1)
- SKAP1 (src kinase associated phosphoprotein 1)
- RAN (RAN, member RAS oncogene family)
- CD247 (CD247 molecule)
- PTPRA (protein tyrosine phosphatase receptor type A)
- ANXA2 (annexin A2)
- CD3G (CD3 gamma subunit of T-cell receptor complex)
- STAM2 (signal transducing adaptor molecule 2)
- ELP3 (elongator acetyltransferase complex subunit 3)
- ATP1A1 (ATPase Na+/K+ transporting subunit alpha 1)
- CLTC (clathrin heavy chain)
- DOK2 (docking protein 2)
- EPHA3 (EPH receptor A3)
- DOK1 (docking protein 1)
- RPL4 (ribosomal protein L4)
- CD3E (CD3 epsilon subunit of T-cell receptor complex)
- TXNRD1 (thioredoxin reductase 1)
- H2BC21 (H2B clustered histone 21)
- RAPGEF2 (Rap guanine nucleotide exchange factor 2)
- PKP4 (plakophilin 4)
- CASKIN2 (CASK interacting protein 2)
- AHCY (adenosylhomocysteinase)
- ACP1 (acid phosphatase 1)
- TUBB (tubulin beta class I)
- PECAM1 (platelet and endothelial cell adhesion molecule 1)
- ERBIN (erbb2 interacting protein)
- PAG1 (phosphoprotein membrane anchor with glycosphingolipid microdomains 1)
- TRIM25 (tripartite motif containing 25)
- LDHB (lactate dehydrogenase B)
- CGN (cingulin)
- CD82 (CD82 molecule)
- ITGB1 (integrin subunit beta 1)
- WDR1 (WD repeat domain 1)
- ADA (adenosine deaminase)
- LY9 (lymphocyte antigen 9)
- LDHA (lactate dehydrogenase A)
- PHLDB3 (pleckstrin homology like domain family B member 3)
- DYRK1A (dual specificity tyrosine phosphorylation regulated kinase 1A)
- CRKL (CRK like proto-oncogene, adaptor protein)
- EIF3M (eukaryotic translation initiation factor 3 subunit M)
- ARHGEF2 (Rho/Rac guanine nucleotide exchange factor 2)
- ADAM9 (ADAM metallopeptidase domain 9)
- HGS (hepatocyte growth factor-regulated tyrosine kinase substrate)
- H4C16 (H4 histone 16)
- CALM1 (calmodulin 1)
- HSP90AB1 (heat shock protein 90 alpha family class B member 1)
- TMIGD2 (transmembrane and immunoglobulin domain containing 2)
- CCT8 (chaperonin containing TCP1 subunit 8)
- GAB2 (GRB2 associated binding protein 2)
- ITSN2 (intersectin 2)
- LCK (LCK proto-oncogene, Src family tyrosine kinase)
- DYRK1B (dual specificity tyrosine phosphorylation regulated kinase 1B)
- UBASH3B (ubiquitin associated and SH3 domain containing B)
- DPYSL2 (dihydropyrimidinase like 2)
- FER (FER tyrosine kinase)
- SIT1 (signaling threshold regulating transmembrane adaptor 1)
- DDX3X (DEAD-box helicase 3 X-linked)
- FLNB (filamin B)
- CD84 (CD84 molecule)
- LAX1 (lymphocyte transmembrane adaptor 1)
- TUBA4A (tubulin alpha 4a)
- ACTA1 (actin alpha 1, skeletal muscle)
- PKM (pyruvate kinase M1/2)
- EEF1A1 (eukaryotic translation elongation factor 1 alpha 1)
- FYB1 (FYN binding protein 1)
- ANXA11 (annexin A11)
- SDCBP (syndecan binding protein)
- TEC (tec protein tyrosine kinase)
- PIK3AP1 (phosphoinositide-3-kinase adaptor protein 1)

Decreased phosphorylation (16):
ACBD6, PLCG2, OGN, MSL2, PIK3CB, CD3D, WAS, ZAP70, ITK, BDH1, CD5, CD7, LAT, ATP1A3, TSG101, MPZL1

Study: PMID:19605366
